# etamsylate-7335

Organism: Homo sapiens
Source: Harmonizome dataset CMAP Signatures of Differentially Expressed Genes for Small Molecules
Set type: small molecule perturbation
Association: gene-small molecule associations by differential expression of gene following small molecule perturbation
Measurement: gene expression by microarray

Increased expression (99):
- ZZEF1 (zinc finger ZZ-type and EF-hand domain containing 1)
- TOP3A (DNA topoisomerase III alpha)
- SIGLEC8 (sialic acid binding Ig like lectin 8)
- HFE (homeostatic iron regulator)
- SEMA3G (semaphorin 3G)
- H4C4 (H4 clustered histone 4)
- LTBP4 (latent transforming growth factor beta binding protein 4)
- NFX1 (nuclear transcription factor, X-box binding 1)
- TFPI2 (tissue factor pathway inhibitor 2)
- ZMIZ2 (zinc finger MIZ-type containing 2)
- RGS12 (regulator of G protein signaling 12)
- VAC14 (VAC14 component of PIKFYVE complex)
- ARF6 (ARF GTPase 6)
- MYOF (myoferlin)
- EVA1B (eva-1 homolog B)
- SYNGR1 (synaptogyrin 1)
- LILRB3 (leukocyte immunoglobulin like receptor B3)
- IFIT1 (interferon induced protein with tetratricopeptide repeats 1)
- NDRG2 (NDRG family member 2)
- BCORL1 (BCL6 corepressor like 1)
- CRELD1 (CRELD disulfide isomerase 1)
- MUC1 (mucin 1, cell surface associated)
- NLE1 (notchless homolog 1)
- MMP3 (matrix metallopeptidase 3)
- RAB29 (RAB29, member RAS oncogene family)
- AKR1C2 (aldo-keto reductase family 1 member C2)
- SAP30 (Sin3A associated protein 30)
- VPS37A (VPS37A subunit of ESCRT-I)
- PHF8 (PHD finger protein 8)
- AK2 (adenylate kinase 2)
- EPS8L1 (EPS8 signaling adaptor L1)
- ACAD10 (acyl-CoA dehydrogenase family member 10)
- TMOD1 (tropomodulin 1)
- TXNL4A (thioredoxin like 4A)
- BMP8A (bone morphogenetic protein 8a)
- ZBTB6 (zinc finger and BTB domain containing 6)
- PPIL2 (peptidylprolyl isomerase like 2)
- C1QTNF3 (C1q and TNF related 3)
- HNF1A (HNF1 homeobox A)
- GAMT (guanidinoacetate N-methyltransferase)
- ANGEL2 (angel homolog 2)
- ERCC2 (ERCC excision repair 2, TFIIH core complex helicase subunit)
- CCDC28B (coiled-coil domain containing 28B)
- LRP6 (LDL receptor related protein 6)
- CD3D (CD3 delta subunit of T-cell receptor complex)
- ZNF783 (zinc finger protein 783)
- PDLIM5 (PDZ and LIM domain 5)
- HPS1 (HPS1 biogenesis of lysosomal organelles complex 3 subunit 1)
- FZR1 (fizzy and cell division cycle 20 related 1)
- FADS2 (fatty acid desaturase 2)
- NCAPH2 (non-SMC condensin II complex subunit H2)
- BIRC7 (baculoviral IAP repeat containing 7)
- PCDHA9 (protocadherin alpha 9)
- GOLGA2 (golgin A2)
- CLCN6 (Cl-/H+ antiporter 6)
- FGF18 (fibroblast growth factor 18)
- LMF2 (lipase maturation factor 2)
- PAOX (polyamine oxidase)
- OLIG2 (oligodendrocyte transcription factor 2)
- STAB2 (stabilin 2)
- GADD45B (growth arrest and DNA damage inducible beta)
- TLE1 (TLE family member 1, transcriptional corepressor)
- NSD3 (nuclear receptor binding SET domain protein 3)
- DNMT3A (DNA methyltransferase 3 alpha)
- PRELID3A (PRELI domain containing 3A)
- PROS1 (protein S)
- GNAZ (G protein subunit alpha z)
- DVL2 (dishevelled segment polarity protein 2)
- ATF7IP (activating transcription factor 7 interacting protein)
- IFI27 (interferon alpha inducible protein 27)
- PTK6 (protein tyrosine kinase 6)
- HPGD (15-hydroxyprostaglandin dehydrogenase)
- GRIK5 (glutamate ionotropic receptor kainate type subunit 5)
- KRIT1 (KRIT1 ankyrin repeat containing)
- CACNA1H (calcium voltage-gated channel subunit alpha1 H)
- SLC2A11 (solute carrier family 2 member 11)
- IFT122 (intraflagellar transport 122)
- HDAC11 (histone deacetylase 11)
- IL6ST (interleukin 6 cytokine family signal transducer)
- RHOQ (ras homolog family member Q)
- ABL2 (ABL proto-oncogene 2, non-receptor tyrosine kinase)
- NF1 (neurofibromin 1)
- CA5BP1 (carbonic anhydrase 5B pseudogene 1)
- PAK4 (p21 (RAC1) activated kinase 4)
- B9D2 (B9 domain containing 2)
- MCF2L (MCF.2 cell line derived transforming sequence like)
- AAMDC (adipogenesis associated Mth938 domain containing)
- MFNG (MFNG O-fucosylpeptide 3-beta-N-acetylglucosaminyltransferase)
- E2F4 (E2F transcription factor 4)
- MICAL1 (microtubule associated monooxygenase, calponin and LIM domain containing 1)
- MCOLN1 (mucolipin TRP cation channel 1)
- ZNF609 (zinc finger protein 609)
- PCDH1 (protocadherin 1)
- PCK1 (phosphoenolpyruvate carboxykinase 1)
- SMR3A (submaxillary gland androgen regulated protein 3A)
- DNAJC17 (DnaJ heat shock protein family (Hsp40) member C17)
- MRTFA (myocardin related transcription factor A)
- MINK1 (misshapen like kinase 1)
- FAM182B (family with sequence similarity 182 member B)

Decreased expression (97):
- ABT1 (activator of basal transcription 1)
- ACSF2 (acyl-CoA synthetase family member 2)
- ADCY7 (adenylate cyclase 7)
- ADGRE5 (adhesion G protein-coupled receptor E5)
- AGPAT3 (1-acylglycerol-3-phosphate O-acyltransferase 3)
- AHDC1 (AT-hook DNA binding motif containing 1)
- ALG12 (ALG12 alpha-1,6-mannosyltransferase)
- ANXA2P3 (annexin A2 pseudogene 3)
- APOD (apolipoprotein D)
- ARL15 (ARF like GTPase 15)
- ARMC6 (armadillo repeat containing 6)
- ATG7 (autophagy related 7)
- ATP8B2 (ATPase phospholipid transporting 8B2)
- BAG4 (BAG cochaperone 4)
- BCL9 (BCL9 transcription coactivator)
- C9orf40 (chromosome 9 open reading frame 40)
- CBX7 (chromobox 7)
- CCDC170 (coiled-coil domain containing 170)
- CCNL2 (cyclin L2)
- CEMIP (cell migration inducing hyaluronidase 1)
- CENPQ (centromere protein Q)
- CEP97 (centrosomal protein 97)
- CHD1 (chromodomain helicase DNA binding protein 1)
- CHML (CHM like Rab escort protein)
- CHRM3 (cholinergic receptor muscarinic 3)
- CLCF1 (cardiotrophin like cytokine factor 1)
- DCAF17 (DDB1 and CUL4 associated factor 17)
- DCP1A (decapping mRNA 1A)
- DDX6 (DEAD-box helicase 6)
- DMTN (dematin actin binding protein)
- DNALI1 (dynein axonemal light intermediate chain 1)
- DYSF (dysferlin)
- EDC4 (enhancer of mRNA decapping 4)
- ETAA1 (ETAA1 activator of ATR kinase)
- F3 (coagulation factor III, tissue factor)
- FAAP24 (FA core complex associated protein 24)
- FAN1 (FANCD2 and FANCI associated nuclease 1)
- FKBP10 (FKBP prolyl isomerase 10)
- FLT4 (fms related receptor tyrosine kinase 4)
- FOSL1 (FOS like 1, AP-1 transcription factor subunit)
- FRS2 (fibroblast growth factor receptor substrate 2)
- GPC3 (glypican 3)
- H1-3 (H1.3 linker histone, cluster member)
- H2BC11 (H2B clustered histone 11)
- H2BC4 (H2B clustered histone 4)
- HGSNAT (heparan-alpha-glucosaminide N-acetyltransferase)
- INSIG2 (insulin induced gene 2)
- IPPK (inositol-pentakisphosphate 2-kinase)
- IRF2 (interferon regulatory factor 2)
- KAT2A (lysine acetyltransferase 2A)
- KCNMB4 (potassium calcium-activated channel subfamily M regulatory beta subunit 4)
- LINC00339 (long independently transcribed non-coding RNA 339)
- LRRC37A2 (leucine rich repeat containing 37 member A2)
- LSM14B (LSM family member 14B)
- MAP3K2 (mitogen-activated protein kinase kinase kinase 2)
- MATK (megakaryocyte-associated tyrosine kinase)
- MBTPS2 (membrane bound transcription factor peptidase, site 2)
- MC1R (melanocortin 1 receptor)
- MFSD11 (major facilitator superfamily domain containing 11)
- MNS1 (meiosis specific nuclear structural 1)
- MUM1
- NPFFR1 (neuropeptide FF receptor 1)
- NPY1R (neuropeptide Y receptor Y1)
- NRSN2 (neurensin 2)
- OR7E156P (olfactory receptor family 7 subfamily E member 156 pseudogene)
- PARD6A (par-6 family cell polarity regulator alpha)
- PARG (poly(ADP-ribose) glycohydrolase)
- PIP5K1C (phosphatidylinositol-4-phosphate 5-kinase type 1 gamma)
- RAB33B (RAB33B, member RAS oncogene family)
- RASA2 (RAS p21 protein activator 2)
- RIPK1 (receptor interacting serine/threonine kinase 1)
- RPH3AL (rabphilin 3A like (without C2 domains))
- S100A4 (S100 calcium binding protein A4)
- SGCG (sarcoglycan gamma)
- SKIC2 (SKI2 subunit of superkiller complex)
- SLC29A3 (solute carrier family 29 member 3)
- SLC35C1 (solute carrier family 35 member C1)
- SLC46A3 (solute carrier family 46 member 3)
- SPRYD7 (SPRY domain containing 7)
- STAG3L4 (STAG3 cohesin complex component like 4 (pseudogene))
- TAGLN (transgelin)
- TCTN1 (tectonic family member 1)
- TDRD1 (tudor domain containing 1)
- TESK1 (testis associated actin remodelling kinase 1)
- TM7SF3 (transmembrane 7 superfamily member 3)
- TMEM121 (transmembrane protein 121)
- TMEM184C (transmembrane protein 184C)
- TMEM254 (transmembrane protein 254)
- TRAIP (TRAF interacting protein)
- TRIM5 (tripartite motif containing 5)
- TRMT13 (tRNA methyltransferase 13)
- TUT1 (terminal uridylyl transferase 1, U6 snRNA-specific)
- UBQLN4 (ubiquilin 4)
- VEGFB (vascular endothelial growth factor B)
- XKR8 (XK related 8)
- ZCWPW1 (zinc finger CW-type and PWWP domain containing 1)
- ZNF862 (zinc finger protein 862)
